Set: LJP005 MCF10A 24H-LDN-193189-10
Species: Homo sapiens
Database: Enrichr library LINCS L1000 Chem Pert
Set type: genes differentially expressed after treatment with a drug or compound
Resource: https://clue.io/

Up-regulated or higher (143):
YPEL5, HMOX1, BIRC3, MX1, ACKR3, RGCC, CXCL8, HLA-B, STAT1, ISG20, ZBTB16, HMGCS1, GATA6, SULF1, CFD, SLC2A3, ZFAND5, IDS, HERPUD1, SELE, AP3S2, MAPT, ARID4B, OAS1, GPNMB,
RRAD, STAB1, TBC1D15, XBP1, ICAM1, IRF9, HLA-C, DTNA, VCAM1, PKD1P1, DDIT3, FTH1, SQSTM1, NIBAN1, HSPB8, IFI44L, CDKN1A, RIOK3, ZFP36, DNAJB9, PGGHG, RGS1, DNAJB2, SCD, PTN,
CCL20, KLHL21, OPTN, CELF2, CD55, QPRT, PER1, CD44, TRIM36, MAGEA3, CXCL5, NUPR1, SULT1A1, IFIH1, ENTPD1, COL11A1, FCGBP, TNFAIP3, CHI3L1, GADD45B, LCN2, IRF7, RIPOR2, HES1, KYNU,
FOSB, IRF1, MAP3K8, RLF, IER5, BHLHE41, IFI6, NPC1, TNFAIP2, PMAIP1, NR4A3, RRAGD, HSPA6, SAT1, NPIPA1, TSC22D3, VEGFA, RNMT, CCNL1, NEAT1, ARAP2, DHRS2, AZU1, ALDH2, GATAD1,
NR4A2, CXCL2, NFKBIA, H2BC12, KIF1A, PPP1R15A, SOD2, ITM2A, PAN2, PLPP3, NR4A1, EAPP, ZBTB10, PPM1A, HSPA1A, MXI1, MAGEA6, BHLHE40, HBP1, HOOK2, CADM1, ZNF91, ZC3H12A, CFB, GABARAPL1,
ATF3, IFI27, CD3D, JAG1, CHIC2, SQOR, ABHD4, CXCL3, MAP1LC3B, ANKRD12, TCF7, IFNGR1, IFRD1, BEX4, CXCL10, KLHL24, BTG2, ISG15

Down-regulated or lower (111):
ADRB2 AKAP7 ALDH1A1 ANXA3 ASF1B ASPM AURKA BIRC5 BUB1 C7 CALD1 CARD10 CAV2 CAVIN3 CCL19 CCNA2 CCNB2 CD24 CDA CDC20 CDC6 CDCA3 CDK1 CDKN2C CDKN3
CENPA CEP55 CSTA DLGAP5 DPYSL2 DTL ECI2 EMX2 ENPP2 EREG EZH2 FABP5 FEN1 FHL2 FLRT2 FOXM1 FSCN1 GINS1 H4C3 HMGB1 ITGA6 KIF14 KIF20A KRT17 KRT5
KRT7 LAMB1 LBR LIG1 MALL MANSC1 MCM4 MCM5 MCM6 MELK MICALL1 MYCBP MYH10 NEK2 NET1 NME4 NPM3 NPY1R NR2F2 PAFAH1B3 PCLAF PLAT PLK1 PLSCR3 POLE2
PRPS1 PSPH RAC2 RAD51AP1 RFC3 RPS11 RRM2 S100A2 SCGB1D2 SCGB2A1 SERPINE1 SERPINE2 SFRP1 SHCBP1 SLC16A3 SNAI2 SPC25 STMN1 TAX1BP3 TGFB1 TGFBI TGFBR2 THBS1 TK1 TMEM109
TNNT1 TOP2A TUBA4A TUBB TUBB6 TWF2 TYMS UAP1 UBE2C VRK1 ZWINT
